# CB-87-RB49_0.1uM

Organism: Homo sapiens
Source: Harmonizome dataset NIBR DRUG-seq U2OS MoA Box Gene Expression Profiles
Set type: drug perturbation
Association: gene-drug perturbation associations by differential expression of gene following drug perturbation
Measurement: gene expression by RNA-seq

Dose=0.1uM, MK-0429, Integrin alpha-V/beta-3 antagonist, Integrin alpha-V/beta-5 antagonist targeting ITGAV, ITGB3, ITGB5 (Novartis, 9853559)

Increased expression (17):
- GNG5 (G protein subunit gamma 5)
- EIF3F (eukaryotic translation initiation factor 3 subunit F)
- MYL2 (myosin light chain 2)
- ALDH7A1 (aldehyde dehydrogenase 7 family member A1)
- TRMT112 (tRNA methyltransferase activator subunit 11-2)
- COX4I1 (cytochrome c oxidase subunit 4I1)
- RPS9 (ribosomal protein S9)
- GLS2 (glutaminase 2)
- RPS15 (ribosomal protein S15)
- SNRPD2 (small nuclear ribonucleoprotein D2 polypeptide)
- PCOLCE (procollagen C-endopeptidase enhancer)
- KRT18 (keratin 18)
- CDC20 (cell division cycle 20)
- CCNE1 (cyclin E1)
- MAPKAPK3 (MAPK activated protein kinase 3)
- CMTM6 (CKLF like MARVEL transmembrane domain containing 6)
- DYNLRB1 (dynein light chain roadblock-type 1)

Decreased expression (14):
- PEPD (peptidase D)
- MTPN (myotrophin)
- CALM2 (calmodulin 2)
- POP5 (POP5 ribonuclease P/MRP subunit)
- CLPTM1L (CLPTM1 like)
- TPM1 (tropomyosin 1)
- LIMS1 (LIM zinc finger domain containing 1)
- ADAM12 (ADAM metallopeptidase domain 12)
- TTLL3 (tubulin tyrosine ligase like 3)
- ACKR3 (atypical chemokine receptor 3)
- CDC42EP3 (CDC42 effector protein 3)
- TMEM59 (transmembrane protein 59)
- DCD (dermcidin)
- DYNLL1 (dynein light chain LC8-type 1)

Link: https://pubchem.ncbi.nlm.nih.gov/compound/9853559
